Organism: Homo sapiens
Source: Harmonizome dataset CMAP Signatures of Differentially Expressed Genes for Small Molecules
Set type: small molecule perturbation
Association: gene-small molecule associations by differential expression of gene following small molecule perturbation
Measurement: gene expression by microarray

Increased expression (97):
ADAM2, CHKB, WDR62, PARP12, ARHGAP44, USP46, UBAP1, MMP19, PFKFB2, FGFR2, SLC8B1, SSX3, WFDC2, TAGLN3, FMO6P, MCF2L, DOCK6, SNCA, OAS2, CDADC1, VAMP2, PGBD5, NR2F1, HOXA10, ERMAP,
C1QTNF3, CFLAR, TRIM29, ELP1, RAB6A, NFATC1, GRIK5, PDE1C, PHOX2A, CFAP69, DNAH17, CYP4F8, FCMR, MMP16, TDRKH, DUSP9, SPPL2B, ERC2-IT1, KANSL1L, RELB, STAB2, ARHGEF1, WDR33, GFI1, RND1,
PHLDB1, PRDX2, MIA2, ETV7, DCN, PDE4C, KRT19P2, DOK1, SFRP4, CNOT3, LRP12, IGHG1, SLC3A1, STAT2, VASH2, ITGAX, CTBP2, PLIN2, TRPM2, TK2, AFDN, TAF6L, DRD2, RECQL5, CSHL1,
ZNF235, SH3BP2, BCL2L2, COPZ2, CLCN7, SLN, TSPYL2, SLC12A4, WSCD1, DTX2P1-UPK3BP1-PMS2P11, H1-6, ZNF10, HOXB6, CA4, NOP16, SNPH, PLK3, ZNF16, SMARCD1, DUSP13B, AAMDC, MAPT

Decreased expression (99):
- ACTR3B (actin related protein 3B)
- ACTR8 (actin related protein 8)
- ACYP2 (acylphosphatase 2)
- ADGRG2 (adhesion G protein-coupled receptor G2)
- AFF4 (ALF transcription elongation factor 4)
- AKAP12 (A-kinase anchoring protein 12)
- ALDH1B1 (aldehyde dehydrogenase 1 family member B1)
- ALPK1 (alpha kinase 1)
- BAK1 (BCL2 antagonist/killer 1)
- BRAF (B-Raf proto-oncogene, serine/threonine kinase)
- CCDC186 (coiled-coil domain containing 186)
- CCDC69 (coiled-coil domain containing 69)
- CD82 (CD82 molecule)
- CDK3 (cyclin dependent kinase 3)
- CENPQ (centromere protein Q)
- CFAP44 (cilia and flagella associated protein 44)
- CGREF1 (cell growth regulator with EF-hand domain 1)
- CHST7 (carbohydrate sulfotransferase 7)
- CIDEB (cell death inducing DFFA like effector b)
- CILK1 (ciliogenesis associated kinase 1)
- CLDN1 (claudin 1)
- CLDN15 (claudin 15)
- DNAJB2 (DnaJ heat shock protein family (Hsp40) member B2)
- DYNC2H1 (dynein cytoplasmic 2 heavy chain 1)
- EAF2 (ELL associated factor 2)
- EDC4 (enhancer of mRNA decapping 4)
- EMSY (EMSY transcriptional repressor, BRCA2 interacting)
- ENTPD5 (ectonucleoside triphosphate diphosphohydrolase 5)
- ETAA1 (ETAA1 activator of ATR kinase)
- EXD3 (exonuclease 3'-5' domain containing 3)
- FAM131A (family with sequence similarity 131 member A)
- FBRS (fibrosin)
- FBXL15 (F-box and leucine rich repeat protein 15)
- GAMT (guanidinoacetate N-methyltransferase)
- GDAP1 (ganglioside induced differentiation associated protein 1)
- GLS2 (glutaminase 2)
- H2AC14 (H2A clustered histone 14)
- HIRA (histone cell cycle regulator)
- HLA-J (major histocompatibility complex, class I, J (pseudogene))
- IFI6 (interferon alpha inducible protein 6)
- IL4R (interleukin 4 receptor)
- INO80D (INO80 complex subunit D)
- IRAK4 (interleukin 1 receptor associated kinase 4)
- JMJD4 (jumonji domain containing 4)
- JUNB (JunB proto-oncogene, AP-1 transcription factor subunit)
- KDM5C (lysine demethylase 5C)
- LIG4 (DNA ligase 4)
- LINC00115 (long independently transcribed non-coding RNA 115)
- LRRC20 (leucine rich repeat containing 20)
- MAGI1 (membrane associated guanylate kinase, WW and PDZ domain containing 1)
- MAP3K1 (mitogen-activated protein kinase kinase kinase 1)
- METTL16 (methyltransferase 16, RNA N6-adenosine)
- MTERF4 (mitochondrial transcription termination factor 4)
- MUL1 (mitochondrial E3 ubiquitin protein ligase 1)
- NNAT (neuronatin)
- NPM3 (nucleophosmin/nucleoplasmin 3)
- P3H1 (prolyl 3-hydroxylase 1)
- PCDHB3 (protocadherin beta 3)
- PCDHGB5 (protocadherin gamma subfamily B, 5)
- PHC1 (polyhomeotic homolog 1)
- PIGT (phosphatidylinositol glycan anchor biosynthesis class T)
- PLA2G4C (phospholipase A2 group IVC)
- PLD2 (phospholipase D2)
- POLL (DNA polymerase lambda)
- PPT2 (palmitoyl-protein thioesterase 2)
- PROCR (protein C receptor)
- PRR7 (proline rich 7, synaptic)
- PRRG2 (proline rich and Gla domain 2)
- PRSS16 (serine protease 16)
- PTBP2 (polypyrimidine tract binding protein 2)
- RAB11FIP5 (RAB11 family interacting protein 5)
- RAD54L2 (RAD54 like 2)
- RASAL1 (RAS protein activator like 1)
- RIBC2 (RIB43A domain with coiled-coils 2)
- ROM1 (retinal outer segment membrane protein 1)
- RPAP1 (RNA polymerase II associated protein 1)
- RPAP2 (RNA polymerase II associated protein 2)
- S100A6 (S100 calcium binding protein A6)
- SERPINE2 (serpin family E member 2)
- SLIT2 (slit guidance ligand 2)
- SMARCC2 (SWI/SNF related BAF chromatin remodeling complex subunit C2)
- THNSL1 (threonine synthase like 1)
- TPCN1 (two pore segment channel 1)
- TRAIP (TRAF interacting protein)
- TRAPPC13 (trafficking protein particle complex subunit 13)
- TRIM5 (tripartite motif containing 5)
- TRMU (tRNA mitochondrial 2-thiouridylase)
- TSPAN15 (tetraspanin 15)
- UEVLD (UEV and lactate/malate dehyrogenase domains)
- USP36 (ubiquitin specific peptidase 36)
- YJU2 (YJU2 splicing factor homolog)
- ZDHHC11 (zDHHC palmitoyltransferase 11)
- ZFP69B (ZFP69 zinc finger protein B)
- ZNF492 (zinc finger protein 492)
- ZNF623 (zinc finger protein 623)
- ZNF675 (zinc finger protein 675)
- ZNF7 (zinc finger protein 7)
- ZNF747 (zinc finger protein 747)
- ZNF816 (zinc finger protein 816)

Gene set: dipivefrine-6766
